Organism: Homo sapiens
Source: Harmonizome dataset LINCS L1000 CMAP CRISPR Knockout Consensus Signatures
Set type: gene perturbation
Association: gene-gene associations by differential expression of gene A following perturbation of gene B
Measurement: gene expression by L1000 assay

Increased expression (250):
S100A8, GNG11, ADI1, LIMCH1, LMO2, TACSTD2, CD9, S100A9, LYN, IGFBP5, CFI, AMIGO2, XIC, KYNU, RGS5, KRT7, PCNA, HNMT, ANK2, ETS1, GRK5, DDX21, LYZ, LY96, MGP,
PLAUR, NTRK2, PODXL, SERPINB5, PLAAT4, LDB2, FBP1, CX3CR1, ABLIM1, SAT1, TFPI, LXN, DKK1, MCUB, CEBPB, PXDN, ABHD4, MAF, SFRP4, GBP2, TBC1D4, SCGB1D2, LRRC17, MSLN, TLR4,
S100P, CLC, SCGB2A2, OPHN1, VLDLR, LHFPL6, FABP4, GPRC5A, BHLHE41, GUCY2C, TACC1, RGS4, FDX1, PPBP, DIRAS3, C7, PTPRN2, GLIPR1, SLCO3A1, MAFB, LRIG1, SMARCA2, MSANTD2, ZBTB16, PMEPA1,
PLAAT3, NELL1, SPDEF, VCL, RBMS1, PPP1R16B, MYO1C, NTS, GLG1, GCA, ADD3, RHOBTB1, MS4A3, ZMIZ1, RGS13, CYRIA, AZGP1, PLIN2, NMRK1, SLC2A10, RND3, GOLGA8A, RTN2, MT1X, CDH3,
INSR, AUTS2, CEMIP, IL33, KDSR, COL14A1, SLPI, CRABP1, ARHGAP32, SPRR3, FAM107A, RESF1, FADD, PARM1, KRT18, ZNF83, KCNJ2, RIN2, CHI3L2, KRT15, LOXL2, CFD, ALOX5AP, LTF, F13A1,
ROBO1, MAP3K7CL, IL7R, WSB1, LRRFIP1, SERPING1, CTNNAL1, NOX4, NDNF, SH3YL1, COLEC12, SAP30, MT1H, NFIB, TEK, G0S2, CLIC5, LCK, TNS3, TMEM176B, SRPX2, MEAK7, NDRG1, CEACAM5, MS4A1,
CHI3L1, NEDD9, CXCL14, TERT, PKIA, GFOD3P, RUNX1T1, AQP3, C1R, MYL6B, PDE8B, CLNS1A, CEACAM6, FSTL1, DOK5, TXNDC9, RASSF2, DDR2, CD55, TP53, LPAR1, EFEMP1, SLC16A2, RGL1, FZD10,
GNAS, ASAP1, SSPN, LBH, VEGFA, COL6A3, SCD5, BASP1, GDPD5, PTPRM, FNDC3B, PLTP, HLA-B, LRRC2, SELENOP, RBM47, HGF, BMP2, EPCAM, PRRX1, CDK14, GOT2, HYOU1, MT1HL1, CYBB,
CYP4B1, YES1, IFIT3, RAB13, STC1, ECM2, CTSZ, GOLGA8H, KCTD12, SLC4A4, OBSL1, ACADVL, ESF1, FZD4, TM4SF1, MEG3, MAGI2, CCL18, DST, BMP4, DIO1, BCAT1, SALL1, DOCK9, ZNF573,
JAG1, MAN1C1, STEAP3, MTUS1, MAN2A1, PCSK5, LSR, MSL1, FCGRT, MFSD1, EHD3, TRPS1, FPR1, TRIM22, PHYH, ABHD6, CYB561, KIF3B, KCNE4, ANPEP, IRS1, SLC47A1, HEY1, NT5E, TM6SF1

Decreased expression (250):
CHP1, STK10, NFKBIE, SST, PROM1, UGT2B17, FGFR3, PFN2, UGT2B15, CNPY3, SPON1, FAM30A, CLCA1, BEX3, CA2, MAP7, SELL, PTP4A1, RPS5, SNAP25, STMN2, SLC16A6, TSPAN13, CD48, IL13RA2,
CDC42, LAGE3, TDO2, PIGR, HACD1, CFTR, GSTM3, FASN, ARG1, COL2A1, PLP1, HSPA4L, AKR1B10, PIN1, HIC2, SDC3, NETO2, DUSP2, CTH, CCDC92, CD320, PBK, TMEM106C, GOLT1B, APOD,
APOA1, CALML5, REG1A, F12, DCHS1, REG3A, HMGCS2, PSMD10, MAD1L1, MYO1B, S100B, AMDHD2, CGRRF1, ME1, MLF2, ADARB1, COL4A2, CHKB, REEP1, RBPMS, COA3, USP3, BAD, NR1D2, ARF5,
CRIP2, PHACTR1, IFITM2, RAP1GDS1, ENPP2, PER3, BCHE, NAT1, DNAJC6, FGFR1, SERTAD2, PRR7, SPINK5, ZG16, PCSK1N, SMTN, EHBP1L1, LOC730101, AEBP1, MLF1, TPD52, ADH1C, CPOX, MYCN, PHTF2,
CYP2C18, CDC45, L1CAM, PENK, CRYM, TSPAN15, SORT1, MIA, GNAO1, DEFB1, GCG, COL9A3, GPHN, PRPF39, DCXR, GLO1, EPHB2, SFMBT1, NUTF2, PRDX4, CD83, TTR, RIN3, SMAD5, JUNB,
ALDH3A1, NUPR1, ERI2, CDKN2C, GYG1, CETN2, CRIPT, PLAGL1, WFDC2, GAMT, BTG3, ATP2A3, CLDN1, CEP15, PRR4, LCN2, CCL5, DUSP1, SOX10, KDM5D, TPSAB1, HSPA2, CAPZB, PRPF4, SVIL,
TECR, JCHAIN, PTGER2, PI4KA, KRT14, TIMP3, SLC3A1, SSX1, TADA2A, LGALS2, NOVA1, PCSK6, TNFSF9, REG1B, ETNK1, VWA1, KIF1B, TMEM38B, GPX3, SESN1, NSF, ST6GALNAC2, IGFBP2, SLC44A4, LSM12,
PGF, CHGA, CD177, VPS72, TUBB4A, STK26, MAMLD1, MAGEA1, SOSTDC1, CHST12, KRT1, FGB, ENO2, NAT2, RCAN2, WDR41, G6PD, TSPYL5, TSPAN6, SCGN, ENC1, TIMM9, GSTA4, SYT1, NPTX2,
SLC26A3, SPAG6, B4GALT1, PNOC, KLK11, IFT122, ATF7IP, MED21, RAD51AP1, KLHL21, LGALSL, SEC23A, PPP1R2, CALML3, MRPS18A, EIF2AK2, CRABP2, SLC6A15, ANO3, THAP7, UGT2A3, FOXC1, PITX2, SH3BGRL, WDR33,
GBA1LP, HAVCR1, PPP1R3C, JADE3, ITM2C, PLA2G2A, ID2, SUB1, UGCG, INA, KAT7, DNMT3B, CD4, PRKCB, TCEAL9, MAGEB2, CCDC88C, IGLL1, COPE, HBS1L, TSPAN12, MAGEA3, AKAP8L, MPHOSPH9, ACAP1

Gene set: IL12RB2
interleukin 12 receptor, beta 2. The protein encoded by this gene is a type I transmembrane protein identified as a subunit of the interleukin 12 receptor complex. The coexpression of this and IL12RB1 proteins was shown to lead to the formation of high-affinity IL12 binding sites and reconstitution of IL12 dependent signaling. The expression of this gene is up-regulated by interferon gamma in Th1 cells, and plays a role in Th1 cell differentiation. The up-regulation of this gene is found to be associated with a number of infectious diseases, such as Crohn's disease and leprosy, which is thought to contribute to the inflammatory response and host defense. Several transcript variants encoding different isoforms and non-protein coding transcripts have been found for this gene. [provided by RefSeq, Apr 2012] (NCBI Entrez Gene Database, 3595)
Link: https://ncbi.nlm.nih.gov/gene/3595
